Gene list: CPC006 A375 6H-BRD-K90999434-10.0
Species: Homo sapiens
Database: Enrichr library LINCS L1000 Chem Pert
Set type: genes differentially expressed after treatment with a drug or compound
Resource: https://clue.io/

Up-regulated or higher (5):
- AKR1C3 (aldo-keto reductase family 1 member C3)
- ASRGL1 (asparaginase and isoaspartyl peptidase 1)
- DENR (density regulated re-initiation and release factor)
- HACD3 (3-hydroxyacyl-CoA dehydratase 3)
- NOTCH1 (notch receptor 1)

Down-regulated or lower (2):
- CD27 (CD27 molecule)
- PIP4K2B (phosphatidylinositol-5-phosphate 4-kinase type 2 beta)
